# FZD2 knockdown 96h HT29

Organism: Homo sapiens
Source: Enrichr library L1000 Kinase and GPCR Perturbations
Set type: genes differentially expressed after knockdown, knockout, mutation or overexpression of the named gene
Resource: https://clue.io/

Up-regulated or higher (300):
AAK1, AANAT, ACADS, ACE2, ACOX2, ACTR1B, ADAM20, ALDH1L1, ALG3, AMPD2, ANGEL1, ANKRD13C-DT, ANKRD26, AOAH, ARHGAP24, ARID4A, ASH1L, ATF7, ATG10, ATMIN, ATP11A, ATP6V1D, ATP6V1G2, ATR, AVPR2,
B3GAT1, BAGE, BEST2, BIN3-IT1, BRF1, BZW2, C11orf58, C22orf46P, CAB39L, CBR3, CCDC7, CCDC9, CCPG1, CCT8, CD2, CD209, CDC27, CDC50A, CDK2, CDK4, CDKL2, CDX1, CEACAM5, CEP41, CFTR,
CGREF1, CHCHD7, CHIA, CHRNA4, CHRNG, CINP, CLCN2, CLEC1A, CLP1, CNDP2, COL11A2, COL16A1, CORO1B, CPQ, CRYBB2, CXCR6, CYP3A43, DDX28, DGKQ, DKFZP434A062, DMAC2L, DMWD, DNAJB2, DNAJC16, DOLK,
DRD4, DRICH1, DTNB, E2F2, EBNA1BP2, EDN2, EFCAB6, EFR3B, EGR1, EIF1AX, EIF3H, EIF3M, EIF4EBP1, ELK1, ENTPD6, EXOC6B, EXOC7, EYA3, FBRS, FMO6P, FRMD8, FSTL4, FUT5, FXN, GBX1,
GDF11, GDF9, GLP1R, GMPR2, GNG10, GNL2, GOLGB1, GPR27, GPR45, GREB1L, GRIN1, H2BC13, H3-4, HCG26, HCP5, HDHD3, HEPH, HERC3, HEXA-AS1, HEXIM1, HLA-DRB6, HOXC5, HRH2, IBSP, IFNA10,
IFNA2, IGH, IGHM, IL21, IL21R, IL22, IMPG2, IRS4, ITFG2, KCNC3, KCNIP1, KCNQ3, KCTD17, KCTD2, KDM5A, KIF5C, KIN, KRT38, KRT6A, LAG3, LAMTOR5, LFNG, LINC01711, LLGL1, LRRN2,
LSM6, LY96, LZTR1, MAP2K2, MAP2K5, MAU2, MBNL1, MC3R, MCAT, MCHR1, MINK1, MKLN1, MKRN3, MLL4, MMP14, MOCS3, MRGBP, MTSS2, MYF6, NAA15, NFIB, NMRK2, NR6A1, NRG2, NTRK3,
NUDT11, NXPE4, ODR4, OR10C1, OR1D2, OR7C1, OSGIN1, P2RY4, PAK4, PAPPA2, PARL, PAX3, PAX7, PAX8, PCDHB3, PDCD1, PDE1B, PDE7B, PDGFB, PDHX, PDK2, PES1, PFKFB4, PIGQ, PIK3C2A,
PKLR, PLCH1, PLD2, PNLIP, PNMT, POMP, POP4, POSTN, PPARA, PPARD, PPFIA2, PPP2R5D, PRDM1, PRDM2, PRKAG2, PSMB10, PSPN, PTGDS, PTTG3P, PXMP2, RALGDS, RALGPS1, RASGRF1, RASSF7, RBM4B,
RDH8, REEP2, RGR, RGS10, RHO, RIC8B, RIPOR2, RNF123, RNF13, RNF208, RNGTT, RPAP3, RPL14, RPL26L1, RPL36, RPP38, RPS2, SCNN1D, SEC14L1, SEC23B, SEMA4G, SERPINB13, SETD1A, SFI1, SIRT3,
SLC35A2, SLC48A1, SMAP1, SNRNP200, SRP19, SRRT, SSR2, SSTR4, SSX3, SULT1B1, SUPT16H, TAOK2, TBC1D29P, TBX10, TESMIN, TEX2, TIMM22, TLR6, TMEM143, TMEM156, TMEM214, TNFRSF10D, TOGARAM1, TOMM20, TRAF3,
TRMT61A, TRPM6, TXNL4B, U2AF2, UBASH3A, UBOX5, UPF1, USP6, VAPB, VPS72, VSX1, WASHC4, WNT6, WWP2, YIPF3, YWHAB, ZBTB18, ZCCHC2, ZKSCAN1, ZNF12, ZNF384, ZNF446, ZNF571, ZNF592, ZSWIM1

Down-regulated or lower (300):
AASS, ABCC8, ACTN3, ACTR5, ADD2, ADRB3, AKT3, ALG12, AMELY, ANKLE2, ANXA9, APBB3, APOBEC3C, ARF6, ARHGEF5, ARHGEF9, ARK2N, ARMCX3, ART4, ARTN, ATF7IP2, ATP2C1, ATP7A, AZU1, BANF1,
BCKDHA, BFSP1, BMP4, BMP8B, BNC2, BTBD7, CABP1, CADM3, CALML5, CAND2, CAP1, CAPN9, CAPZB, CAV3, CCR6, CDC16, CDC20, CDC25A, CDC7, CDCP1, CDK20, CDX4, CEBPE, CENPI, CENPM,
CEP104, CEP162, CMA1, CMC4, CNOT9, CNTLN, CPLANE1, CRCT1, CSF1, CSTF2, CTDSPL, CUTA, DDX6, DGKE, DLX2, DLX4, DNAI7, DNALI1, DNMT3L, DONSON, DPYSL2, DTX2P1-UPK3BP1-PMS2P11, DUSP3, DUSP9, DZANK1,
EDA, EEA1, EFCAB14, EFCC1, EIF1, EIF5A2, ELOB, EN2, EPN3, ERCC6L, EZR, FBXW4, FLRT1, FOXD3, FOXN1, FOXN3-AS2, FRMD1, FUS, GABRB3, GATA2, GDI1, GINS4, GJB3, GLRA1, GMPS,
GNL3L, GPBP1L1, GPR25, GPR31, GPR32, GPRASP3, GRIP1, GTF2A2, GTF2H2B, GTF3A, H1-2, H2AC15, H2AZ1, H2BC14, H2BC3, H4C13, H4C2, H4C5, HAUS7, HBD, HEYL, HK2, HNRNPA0, HNRNPK, HNRNPU,
HOXA10, HOXD12, HOXD13, HSD17B14, HSD17B7, IARS2, IL10RB, IL36A, IL36G, IRF1, ITGAE, ITGB5, ITPR3, ITSN1, KCNH1, KDM6B, KIAA0087, KRT37, LMCD1, LMNB1, LRIT1, LRRC37A4P, LRRC40, LSM12, MAD2L1BP,
MAGEC3, MAGIX, MAGT1, MANBA, MAPRE1, MCUB, MCUR1, MECP2, MED16, MED27, MED31, METAP2, METTL18, MGMT, MIP, MIR622, MKKS, MRS2, MSI1, MTFR1, MTMR3, MZB1, NCK2, NFKB1, NIPAL2,
NKAIN1, NKAPD1, NKX6-1, NPHP1, NPIPB3, NPTXR, NRL, NRXN1, NSDHL, NSG2, NSL1, NT5M, NTN1, NUP107, OTUD7B, OVGP1, P4HB, PACSIN3, PADI4, PAK2, PCDH1, PCDHGA8, PDE6D, PDIA4, PECAM1,
PHF20, PKDREJ, PNISR, PNPLA3, POLD3, POLE, PPIH, PPP1R12B, PRKCE, PRORP, PRSS53, PSMC3IP, PTPN9, PTPRS, RANBP1, RARS2, RBM4, RBPJL, RECK, RHOBTB1, RIBC2, RIC3, RIMS3, RIPK2, RNF216,
RXFP3, SBSPON, SCAF11, SCIN, SCNN1B, SCRT1, SECTM1, SEL1L, SENP5, SENP7, SERINC3, SETD4, SFPQ, SHISAL1, SLC17A5, SLC25A42, SLC36A1, SLC6A15, SMIM7, SMPDL3B, SNAP25, SOCS3, SOX3, SPATA6L, SPOUT1,
SREK1IP1, STAM2, STAMBP, STAU1, TACSTD2, TAGLN2, TERF2, TGFB1I1, TGM1, TLN2, TMEM238L, TMEM50A, TMPRSS2, TNFAIP2, TNFSF14, TNNC1, TNNI3K, TPT1, TRIP12, TRNAU1AP, TRO, TRPC2, TRPM2, TSGA10, TTLL5,
TUBGCP3, TYMS, UBE2W, UBE3C, UNC93A, UNKL, USP53, UTF1, VEZT, WDR4, WDR70, WSB1, XPNPEP1, YAP1, ZFP36L1, ZIC3, ZMYM2, ZMYM4, ZMYM5, ZNF133, ZNF202, ZNF280D, ZNF302, ZNF44, ZNF770
